CPC007 HA1E 24H-psh 008-10.0
Homo sapiens, Enrichr library LINCS L1000 Chem Pert

Set type: genes differentially expressed after treatment with a drug or compound
Resource: https://clue.io/

Up-regulated or higher (40):
ABCC6, ADA, ADSS2, AGAP2, AGL, AMDHD2, APOE, ARHGAP26, ARHGAP28, ARPP19, BCKDHB, CA9, CALU, CD320, CD33, CHRD, DBP, DDX17, DHX38, DMPK, FERMT2, GNAI3, GPR22, GRM5, HEMK1,
HMGA2, INO80B, KIF18B, KRT31, LDHC, LHX1, MRPL15, MUSK, NR3C2, NUBP2, NUP188, PGM1, PSMD9, PYY, XK

Down-regulated or lower (31):
ABHD2, APOOL, APRT, ASCL1, ASGR1, B3GNT3, BMAL1, BRD3OS, BZW1, CCL5, CCR1, CPNE6, CPOX, DEPDC1, DIAPH2-AS1, DMAC2, DTNA, EGFR, EHMT1, GNG5, HAVCR1, IFT81, KIF14, LINC01565, PCLAF,
SPATA6, TCEA2, TOX4, URI1, ZNF821, ZNF83
